Gene set: Harringtonine_NCI-H2347
Species: Homo sapiens
Database: Harmonizome dataset Tahoe Therapeutics Tahoe 100M Perturbation Atlas
Description: Harringtonine perturbation in NCI-H2347 cell line (Tahoe Therapeutics)
Set type: drug perturbation
Association: gene-drug perturbation associations by differential expression of gene following drug perturbation
Measurement: gene expression by RNA-seq

Increased expression (100):
CXCL8, CXCL3, EGR1, NFKBIA, KLF10, CXCL2, ZBTB10, CD83, SQSTM1, PPP1R15A, FOS, PLAU, JUN, SDC4, LOC102724023, NFKB1, HSP90B1, CENPF, BIRC3, TNFAIP3, SPAG9, FTL, EIF4G2, CXCL1, TFPI2,
HSPA5, BRD2, TNFAIP2, HNRNPA2B1, HNRNPH1, ZFP36, IRF1, GADD45B, ATF3, CCNL1, CENPE, HMGB2, TOP2A, ELF3, PRRC2C, SMC4, DENND4A, NPM1, CHD4, HSP90AA1, SREK1, NFKBIZ, RIPK2, OXTR, IER2,
IL6ST, MCL1, RSRC2, RPS3, INSIG1, NR1D2, TRA2B, CALM2, B2M, EPS8, RAD21, HIVEP3, MKI67, SLC12A7, HIVEP2, REL, NEDD4L, AGPAT5, GPBP1, NFAT5, ASPM, MIDEAS, PTMA, NOCT, RYBP,
FOSL1, SFPQ, ZNF292, PIM3, AZIN1, GAS2L3, PER1, CYP7B1, CSF1, CPEB2, FSCN1, KDM6B, PHLDA2, IFRD1, POTEF, DHX9, MAP4K4, CTNNB1, FOSB, IKZF3, TEX14, ABCA5, CYLD, BCL9L, APLP2

Decreased expression (100):
FN1 ITGA2 LPP UBC LIMCH1 IFIT3 GAPDH GBE1 BHLHE40 TXNRD1 NDRG1 TRIO AHNAK SAMD4A FBXO32 EFNA5 FNDC3B IGFBP3 EXT1 IFIT2 ERO1A YWHAZ FAM13A PTK2 PARP14
PLOD2 GRB10 NPEPPS ATP1B1 DTNA ARRDC3 RNF213 LDHA CTNNA1 RICTOR P4HA1 LMO7 MYO6 RCOR1 FTH1 TANC2 SBF2 ZC3HAV1 ERBIN ITCH PLSCR1 MAP4 MYCBP2 DST RAI14
DYNC1H1 DSPP IFI16 CD2AP SPATS2L TMEM165 RBPJ MX1 TMSB4X SEC31A ZSWIM6 AP3B1 ENO1 MAP1B RALGPS2 ETV6 UBE2H FGD4 ZBTB20 ANKIB1 VEGFA TPT1 CD47 PDLIM5 NF1
PGK1 BMPR2 CD44 MBOAT2 DDX60L SAMD9 SOX4 TIPARP WSB1 IFIH1 MYO1E FBXO34 APOL6 ATXN1 FAM3C BBX STRN3 AGAP1 SMAD3 YEATS2 RAB6A COPA NRIP1 RUNX1 PATJ
